APTO-253_CFPAC-1
Homo sapiens, Harmonizome dataset Tahoe Therapeutics Tahoe 100M Perturbation Atlas

APTO-253 perturbation in CFPAC-1 cell line (Tahoe Therapeutics)

Set type: drug perturbation
Association: gene-drug perturbation associations by differential expression of gene following drug perturbation
Measurement: gene expression by RNA-seq

Increased expression (100):
- CP (ceruloplasmin)
- MT2A (metallothionein 2A)
- APOL1 (apolipoprotein L1)
- EFNA5 (ephrin A5)
- MAML2 (mastermind like transcriptional coactivator 2)
- RAD51B (RAD51 paralog B)
- SAMD4A (sterile alpha motif domain containing 4A)
- RNF213 (ring finger protein 213)
- PITPNC1 (phosphatidylinositol transfer protein cytoplasmic 1)
- IFI27 (interferon alpha inducible protein 27)
- LCN2 (lipocalin 2)
- TGM2 (transglutaminase 2)
- IGFBP3 (insulin like growth factor binding protein 3)
- ZSWIM6 (zinc finger SWIM-type containing 6)
- GBE1 (1,4-alpha-glucan branching enzyme 1)
- NRG3 (neuregulin 3)
- IFIT2 (interferon induced protein with tetratricopeptide repeats 2)
- PARP14 (poly(ADP-ribose) polymerase family member 14)
- SYNE2 (spectrin repeat containing nuclear envelope protein 2)
- ENO1 (enolase 1)
- B2M (beta-2-microglobulin)
- DOCK5 (dedicator of cytokinesis 5)
- FNDC3B (fibronectin type III domain containing 3B)
- IFIT3 (interferon induced protein with tetratricopeptide repeats 3)
- MX1 (MX dynamin like GTPase 1)
- ARHGAP26 (Rho GTPase activating protein 26)
- PCDH7 (protocadherin 7)
- SERPINA1 (serpin family A member 1)
- ADAM28 (ADAM metallopeptidase domain 28)
- IFI6 (interferon alpha inducible protein 6)
- ALCAM (activated leukocyte cell adhesion molecule)
- CATSPERB (catsper channel auxiliary subunit beta)
- SP100 (SP100 nuclear body protein)
- MX2 (MX dynamin like GTPase 2)
- HDAC9 (histone deacetylase 9)
- EGR1 (early growth response 1)
- IMMP2L (inner mitochondrial membrane peptidase subunit 2)
- LPP (LIM domain containing preferred translocation partner in lipoma)
- TMC5 (transmembrane channel like 5)
- ZBTB20 (zinc finger and BTB domain containing 20)
- STAT1 (signal transducer and activator of transcription 1)
- EXT1 (exostosin glycosyltransferase 1)
- PLAT (plasminogen activator, tissue type)
- CAMK1D (calcium/calmodulin dependent protein kinase ID)
- AGAP1 (ArfGAP with GTPase domain, ankyrin repeat and PH domain 1)
- EIF2AK2 (eukaryotic translation initiation factor 2 alpha kinase 2)
- CMIP (c-Maf inducing protein)
- KRT19 (keratin 19)
- HLA-B (major histocompatibility complex, class I, B)
- ISG15 (ISG15 ubiquitin like modifier)
- HSP90AA1 (heat shock protein 90 alpha family class A member 1)
- ST8SIA6 (ST8 alpha-N-acetyl-neuraminide alpha-2,8-sialyltransferase 6)
- HIVEP2 (HIVEP zinc finger 2)
- PDE4D (phosphodiesterase 4D)
- APLP2 (amyloid beta precursor like protein 2)
- C3 (complement C3)
- NABP1 (nucleic acid binding protein 1)
- ATXN1 (ataxin 1)
- PMP22 (peripheral myelin protein 22)
- RSAD2 (radical S-adenosyl methionine domain containing 2)
- ZFP36L1 (ZFP36 like 1 zinc finger CCCH-type)
- IFI44L (interferon induced protein 44 like)
- GALNT2 (polypeptide N-acetylgalactosaminyltransferase 2)
- PKM (pyruvate kinase M1/2)
- KYNU (kynureninase)
- ANXA4 (annexin A4)
- TBC1D22A (TBC1 domain family member 22A)
- EGFR (epidermal growth factor receptor)
- ZMYND8 (zinc finger MYND-type containing 8)
- DNAH11 (dynein axonemal heavy chain 11)
- BPTF (bromodomain PHD finger transcription factor)
- CFB (complement factor B)
- MCL1 (MCL1 apoptosis regulator, BCL2 family member)
- TMTC2 (transmembrane O-mannosyltransferase targeting cadherins 2)
- TFPI (tissue factor pathway inhibitor)
- MBD5 (methyl-CpG binding domain protein 5)
- IFITM1 (interferon induced transmembrane protein 1)
- CEMIP (cell migration inducing hyaluronidase 1)
- CFLAR (CASP8 and FADD like apoptosis regulator)
- INTS6 (integrator complex subunit 6)
- NPAS2 (neuronal PAS domain protein 2)
- SMAD3 (SMAD family member 3)
- DDX60 (DExD/H-box helicase 60)
- RIGI (RNA sensor RIG-I)
- PLOD2 (procollagen-lysine,2-oxoglutarate 5-dioxygenase 2)
- IRAK3 (interleukin 1 receptor associated kinase 3)
- ZC3HAV1 (zinc finger CCCH-type containing, antiviral 1)
- DDX60L (DExD/H-box 60 like)
- SLC6A14 (solute carrier family 6 member 14)
- ITGA2 (integrin subunit alpha 2)
- EHBP1 (EH domain binding protein 1)
- LOC102724023 (glutamine amidotransferase class 1 domain containing 3B)
- BABAM2 (BRISC and BRCA1 A complex member 2)
- SAMD9 (sterile alpha motif domain containing 9)
- CNRIP1 (cannabinoid receptor interacting protein 1)
- NCKAP5 (NCK associated protein 5)
- TXNIP (thioredoxin interacting protein)
- EXOC4 (exocyst complex component 4)
- IFIT1 (interferon induced protein with tetratricopeptide repeats 1)
- MYO1E (myosin IE)

Decreased expression (100):
ERO1A, HSPA5, NAMPT, SPAG9, TSC22D2, ITGB1, PLAU, EIF1, RBM39, ACTG1, SPTBN1, HIF1A, PTMA, HSP90B1, ANXA2, RBPJ, PGK1, RTN4, RAB1A, LOC112694756, OGA, NPEPPS, TMSB4X, ELL2, FAM13A,
FHIP1A, WSB1, KDM3A, DHX15, RLF, UBC, KMT2E, SEMA4B, MARCHF6, TOP1, UBE2D3, CXCL8, BTAF1, DYRK1A, CANX, CTNND1, LAMB3, HSP90AB1, ABI1, FNBP1L, CDC73, AFF4, HELZ, HNRNPU, ATP11B,
GFPT1, PDIA3, PNPLA8, EZR, HMGA1, KDM5B, GPCPD1, ADAM9, UBA6, TFG, EREG, USP3, PJA2, FAM162A, MATR3, NEK7, MCTP1, FUT8, SEMA3A, SUCO, NUP58, WAC, RAB6A, TMEM123, GARS1,
PLAUR, YTHDC1, FLNB, TMSB10, SLC25A36, RASA2, OSBPL9, SEC23A, ARL6IP1, KLF6, CCNL1, MORF4L2, ZNF292, CCNY, LDHA, PPP1CB, KANSL1, TRA2A, IRF6, FXR1, AHNAK, F3, USP9X, GNAI3, ERRFI1
